Organism: Homo sapiens
Source: Harmonizome dataset NIBR DRUG-seq U2OS MoA Box Gene Expression Profiles
Set type: drug perturbation
Association: gene-drug perturbation associations by differential expression of gene following drug perturbation
Measurement: gene expression by RNA-seq

Increased expression (7):
- RPS10-NUDT3 (RPS10-NUDT3 readthrough)
- ZNF596 (zinc finger protein 596)
- NOC4L (nucleolar complex associated 4 homolog)
- RRP9 (ribosomal RNA processing 9, U3 small nucleolar RNA binding protein)
- FBL (fibrillarin rRNA 2'-O-methyltransferase)
- PPDPF (pancreatic progenitor cell differentiation and proliferation factor)
- RBP1 (retinol binding protein 1)

Decreased expression (4):
CALM2 SDF2L1 APPBP2 VGLL4

Gene set: BE-71-AV63_0.1uM
Dose=0.1uM, N1-(2-Aminophenyl)-N7-phenylheptanediamide, HDACs targeting HDAC1, HDAC3 (Novartis, 9543539)
Link: https://pubchem.ncbi.nlm.nih.gov/compound/9543539
